AB-41-VZ28_0.1uM
Homo sapiens, Harmonizome dataset NIBR DRUG-seq U2OS MoA Box Gene Expression Profiles

Dose=0.1uM, Neostigmine, Acetylcholinesterase Inhibitors targeting ACHE (Novartis, 4456)

Link: https://pubchem.ncbi.nlm.nih.gov/compound/4456
Set type: drug perturbation
Association: gene-drug perturbation associations by differential expression of gene following drug perturbation
Measurement: gene expression by RNA-seq

Increased expression (1):
- RHOG (ras homolog family member G)
